Signature: LITHIUM
Species: Homo sapiens
Database: PTMsigDB
Category: sites that change under a treatment, curated by PhosphoSitePlus

Proteins with sites that go up (2):
- GSK3B (glycogen synthase kinase 3 beta): S9 up; PMID 15735754, 12764143, 15950778, 17008323, 16806104, 21532623 and 4 more
- GSK3A (glycogen synthase kinase 3 alpha): S21 up; PMID 18701488, 15950778

Proteins with sites that go down (4):
- MYC (MYC proto-oncogene, bHLH transcription factor): T58 down; PMID 14563837, 19131971, 11904304
- APP (amyloid beta precursor protein): T724 down; PMID 16705182, 19878439
- CTNNB1 (catenin beta 1): S33 down; S37 down; T41 down; PMID 11955436, 12000790, 12077367, 11834740, 11751573
- MAPT (microtubule associated protein tau): S396 down; S404 down; PMID 16397900, 18055457, 16478768, 16987514, 17971449, 12484777 and 1 more
